# Esmolol (hydrochloride)_COLO 205

Organism: Homo sapiens
Source: Harmonizome dataset Tahoe Therapeutics Tahoe 100M Perturbation Atlas
Set type: drug perturbation
Association: gene-drug perturbation associations by differential expression of gene following drug perturbation
Measurement: gene expression by RNA-seq

Esmolol (hydrochloride) perturbation in COLO 205 cell line (Tahoe Therapeutics)

Increased expression (100):
SPTBN1, LMO7, MYO1E, MACC1, DSCAM, DNAJC15, H1-0, SCD, TMC5, SPATA13, VMP1, FOS, SLC12A2, JUN, EGR1, SQSTM1, SYNE2, TRIM2, HLA-B, SNTB1, SRRM2, STAT3, MBNL2, MYH9, PLSCR1,
RAB7A, ACTN4, EPS8, STK24, PHF3, EZR, GOLGB1, DUSP10, ELOF1, ERN1, ADIPOR2, FHL2, NAMPT, MGAT5, ATP11A, CPEB4, PPARGC1A, EPHB2, TC2N, SHB, RUNX1, OAS1, ZC3H13, ST14, ARGLU1,
ARIH1, IGF2R, RALGAPA2, FNIP2, MAN1A1, BTBD9, SMAD3, APLP2, PHACTR4, ITPKC, EXT1, TMEM62, AKAP9, SLK, CHST11, NRIP1, IL20RA, OAS3, NKD1, UBR1, IGF1R, TOP1, AOPEP, ATF6, UBR5,
SPAG9, FDPS, CXCL8, ASH1L, SMURF1, LRCH1, GOLGA2, TUFT1, ETNK1, DUSP16, SERINC5, LRRFIP1, ZC3HAV1, LURAP1L, CANX, LOC102724023, LOC112694756, USP54, APP, MLPH, UBL3, NECTIN2, NCKAP5, AHI1, HDAC4

Decreased expression (100):
- FNDC3B (fibronectin type III domain containing 3B)
- LYZ (lysozyme)
- PTMA (prothymosin alpha)
- PERP (p53 apoptosis effector related to PMP22)
- HSPA5 (heat shock protein family A (Hsp70) member 5)
- ERO1A (endoplasmic reticulum oxidoreductase 1 alpha)
- ASPH (aspartate beta-hydroxylase)
- DDX60 (DExD/H-box helicase 60)
- PKM (pyruvate kinase M1/2)
- PGK1 (phosphoglycerate kinase 1)
- PLSCR2 (phospholipid scramblase 2)
- MT2A (metallothionein 2A)
- TMSB10 (thymosin beta 10)
- HCN1 (hyperpolarization activated cyclic nucleotide gated potassium channel 1)
- NPSR1 (neuropeptide S receptor 1)
- GBE1 (1,4-alpha-glucan branching enzyme 1)
- P4HA1 (prolyl 4-hydroxylase subunit alpha 1)
- RNF149 (ring finger protein 149)
- ERRFI1 (ERBB receptor feedback inhibitor 1)
- NT5C3A (5'-nucleotidase, cytosolic IIIA)
- MEF2A (myocyte enhancer factor 2A)
- FTL (ferritin light chain)
- PLOD2 (procollagen-lysine,2-oxoglutarate 5-dioxygenase 2)
- IGFBP3 (insulin like growth factor binding protein 3)
- STS (steroid sulfatase)
- SP100 (SP100 nuclear body protein)
- IFI6 (interferon alpha inducible protein 6)
- GAPDH (glyceraldehyde-3-phosphate dehydrogenase)
- EFNB2 (ephrin B2)
- DNAJC3 (DnaJ heat shock protein family (Hsp40) member C3)
- TM4SF19 (transmembrane 4 L six family member 19)
- INTS6 (integrator complex subunit 6)
- HSP90AA1 (heat shock protein 90 alpha family class A member 1)
- RPL35A (ribosomal protein L35a)
- IFIT2 (interferon induced protein with tetratricopeptide repeats 2)
- S100A10 (S100 calcium binding protein A10)
- LDHA (lactate dehydrogenase A)
- PABPC1 (poly(A) binding protein cytoplasmic 1)
- GNAS (GNAS complex locus)
- GMDS (GDP-mannose 4,6-dehydratase)
- TPT1 (tumor protein, translationally-controlled 1)
- ABLIM1 (actin binding LIM protein 1)
- TM9SF2 (transmembrane 9 superfamily member 2)
- TSHZ2 (teashirt zinc finger homeobox 2)
- DLG1 (discs large MAGUK scaffold protein 1)
- ARHGAP26 (Rho GTPase activating protein 26)
- PLA2G2A (phospholipase A2 group IIA)
- LAMA4 (laminin subunit alpha 4)
- RPL7A (ribosomal protein L7a)
- RPS25 (ribosomal protein S25)
- CTSD (cathepsin D)
- KRT19 (keratin 19)
- IFIT3 (interferon induced protein with tetratricopeptide repeats 3)
- HNRNPA2B1 (heterogeneous nuclear ribonucleoprotein A2/B1)
- AP3B1 (adaptor related protein complex 3 subunit beta 1)
- FNIP1 (folliculin interacting protein 1)
- KLF5 (KLF transcription factor 5)
- MAP7 (microtubule associated protein 7)
- TPI1 (triosephosphate isomerase 1)
- PHLDA1 (pleckstrin homology like domain family A member 1)
- POTEF (POTE ankyrin domain family member F)
- USP34 (ubiquitin specific peptidase 34)
- RPLP1 (ribosomal protein lateral stalk subunit P1)
- CTNNA1 (catenin alpha 1)
- ARPC2 (actin related protein 2/3 complex subunit 2)
- ZMYM2 (zinc finger MYM-type containing 2)
- TNFSF10 (TNF superfamily member 10)
- MAML2 (mastermind like transcriptional coactivator 2)
- RPS6 (ribosomal protein S6)
- RPL12 (ribosomal protein L12)
- RPS24 (ribosomal protein S24)
- TFF3 (trefoil factor 3)
- GPRC5A (G protein-coupled receptor class C group 5 member A)
- RPS3 (ribosomal protein S3)
- PTK2 (protein tyrosine kinase 2)
- GOLGA4 (golgin A4)
- EPSTI1 (epithelial stromal interaction 1)
- DSCAML1 (DS cell adhesion molecule like 1)
- XAF1 (XIAP associated factor 1)
- STAU1 (staufen double-stranded RNA binding protein 1)
- TXNRD1 (thioredoxin reductase 1)
- TRAM1 (translocation associated membrane protein 1)
- TFG (trafficking from ER to golgi regulator)
- PDIA3 (protein disulfide isomerase family A member 3)
- ITGA2 (integrin subunit alpha 2)
- IFITM3 (interferon induced transmembrane protein 3)
- ACTR2 (actin related protein 2)
- MT1X (metallothionein 1X)
- RPS19 (ribosomal protein S19)
- PDK3 (pyruvate dehydrogenase kinase 3)
- KDM2A (lysine demethylase 2A)
- RPL23 (ribosomal protein L23)
- ATP1B1 (ATPase Na+/K+ transporting subunit beta 1)
- RPS23 (ribosomal protein S23)
- TRPM7 (transient receptor potential cation channel subfamily M member 7)
- ADAM10 (ADAM metallopeptidase domain 10)
- ABCA1 (ATP binding cassette subfamily A member 1)
- FAT1 (FAT atypical cadherin 1)
- HSPA9 (heat shock protein family A (Hsp70) member 9)
- C6orf132 (chromosome 6 open reading frame 132)
